Organism: Homo sapiens
Source: Harmonizome dataset CMAP Signatures of Differentially Expressed Genes for Small Molecules
Set type: small molecule perturbation
Association: gene-small molecule associations by differential expression of gene following small molecule perturbation
Measurement: gene expression by microarray

Increased expression (99):
ABCA1, AK1, APP, ARID3B, BAHCC1, CACNA1G, CDH2, CEP72, CGA, CNN1, COL4A1, CPNE7, CSE1L, CSHL1, CYP24A1, CYP4F11, CYTH1, DAGLA, DFFB, DNAJB12, DOC2B, EHMT1, EMID1, FAM186A, FAXDC2,
GALNT3, GAP43, GIPR, GNG7, GPATCH4, GPRIN2, GRAMD1C, GRIA3, GYG2, GYPB, H3C6, IL36RN, IL4R, IRF2BP1, KCNJ5, KDM4C, LAMA4, LILRB1, LINC03124, LMO7, LOC644450, LZTS1, MARK4, MNMIP1, MRPS18C,
MSX2, MTA1, MUC6, MYL4, NAALAD2, NEU3, NKX2-1, NOL10, NOL4, NR0B1, NR2F1, OTOR, PCDHB8, PDGFB, PHF1, PIK3IP1, PLVAP, PLXNB1, PLXNB3, PRDM14, RARRES2, RGS12, RUNX1, SH3BP2, SIGLEC6,
SLC2A5, SLC35E2A, SLC39A9, SLC8A1, SSX1, STAB2, STAG3L4, STXBP5L, SUGP1, SVIL, TCN1, THRB, TMOD1, TRIM49, TRPA1, TSC22D2, TTLL7, UBOX5, USB1, VPS13A, WIPF2, WNT1, ZIC4, ZNF771

Decreased expression (98):
- IFI6 (interferon alpha inducible protein 6)
- CCZ1B (CCZ1B vacuolar protein trafficking and biogenesis associated)
- PPP4R3B (protein phosphatase 4 regulatory subunit 3B)
- TMC5 (transmembrane channel like 5)
- KRABD4 (KRAB domain containing 4)
- CA11 (carbonic anhydrase 11 (inactive))
- SGTA (small glutamine rich tetratricopeptide repeat co-chaperone alpha)
- SPINK5 (serine peptidase inhibitor Kazal type 5)
- GUSBP3 (GUSB pseudogene 3)
- ZNF480 (zinc finger protein 480)
- ERCC4 (ERCC excision repair 4, endonuclease catalytic subunit)
- CRYZL1 (crystallin zeta like 1)
- TLN1 (talin 1)
- TBL1XR1 (TBL1X/Y related 1)
- SCD5 (stearoyl-CoA desaturase 5)
- ACADSB (acyl-CoA dehydrogenase short/branched chain)
- ZNF721 (zinc finger protein 721)
- TRMT2B (tRNA methyltransferase 2B)
- GATC (glutamyl-tRNA amidotransferase subunit C)
- SPRYD7 (SPRY domain containing 7)
- ATP7B (ATPase copper transporting beta)
- MOCS3 (molybdenum cofactor synthesis 3)
- NOCT (nocturnin)
- RIPK1 (receptor interacting serine/threonine kinase 1)
- ORC1 (origin recognition complex subunit 1)
- XRCC2 (X-ray repair cross complementing 2)
- SLC16A10 (solute carrier family 16 member 10)
- PRRG4 (proline rich and Gla domain 4)
- DNAJC22 (DnaJ heat shock protein family (Hsp40) member C22)
- TIMM50 (translocase of inner mitochondrial membrane 50)
- PSTPIP2 (proline-serine-threonine phosphatase interacting protein 2)
- BRAF (B-Raf proto-oncogene, serine/threonine kinase)
- MPI (mannose phosphate isomerase)
- ERN2 (endoplasmic reticulum to nucleus signaling 2)
- NDE1 (nudE neurodevelopment protein 1)
- ZNF778 (zinc finger protein 778)
- BAG4 (BAG cochaperone 4)
- ABHD17B (abhydrolase domain containing 17B, depalmitoylase)
- TMOD3 (tropomodulin 3)
- ZNF430 (zinc finger protein 430)
- ZNF160 (zinc finger protein 160)
- SEMA4D (semaphorin 4D)
- ZNF136 (zinc finger protein 136)
- IFT140 (intraflagellar transport 140)
- ZNF611 (zinc finger protein 611)
- CIDEB (cell death inducing DFFA like effector b)
- ZNF652 (zinc finger protein 652)
- MINDY1 (MINDY lysine 48 deubiquitinase 1)
- SLC67A1-AS (SLC67A1 antisense RNA)
- TUT1 (terminal uridylyl transferase 1, U6 snRNA-specific)
- CDADC1 (cytidine and dCMP deaminase domain containing 1)
- BBC3 (BCL2 binding component 3)
- PDAP1 (PDGFA associated protein 1)
- CNGB3 (cyclic nucleotide gated channel subunit beta 3)
- SSR3 (signal sequence receptor subunit 3)
- EMSY (EMSY transcriptional repressor, BRCA2 interacting)
- ATG16L1 (autophagy related 16 like 1)
- CCDC186 (coiled-coil domain containing 186)
- SUZ12P1 (SUZ12 pseudogene 1)
- GCC2 (GRIP and coiled-coil domain containing 2)
- LIN7B (lin-7 cell polarity scaffold B)
- BMP4 (bone morphogenetic protein 4)
- XRCC3 (X-ray repair cross complementing 3)
- TTBK2 (tau tubulin kinase 2)
- CHST8 (carbohydrate sulfotransferase 8)
- GINS4 (GINS complex subunit 4)
- ARHGDIB (Rho GDP dissociation inhibitor beta)
- LOC202181
- CCNO (cyclin O)
- WDR76 (WD repeat domain 76)
- ALS2CL (ALS2 C-terminal like)
- FBRS (fibrosin)
- KIAA0894
- TDRD1 (tudor domain containing 1)
- ITPKB (inositol-trisphosphate 3-kinase B)
- MC1R (melanocortin 1 receptor)
- RTL10 (retrotransposon Gag like 10)
- RAB3D (RAB3D, member RAS oncogene family)
- MVP (major vault protein)
- ZNF492 (zinc finger protein 492)
- LOC257152
- DGAT1 (diacylglycerol O-acyltransferase 1)
- EIF2S3 (eukaryotic translation initiation factor 2 subunit gamma)
- STAG3 (STAG3 cohesin complex component)
- GTF2H3 (general transcription factor IIH subunit 3)
- AHR (aryl hydrocarbon receptor)
- BIK (BCL2 interacting killer)
- THRAP3 (thyroid hormone receptor associated protein 3)
- TRIM16 (tripartite motif containing 16)
- PROS1 (protein S)
- SLC68A1 (solute carrier family 68 member 1)
- DCAF16 (DDB1 and CUL4 associated factor 16)
- IFT22 (intraflagellar transport 22)
- ANKFY1 (ankyrin repeat and FYVE domain containing 1)
- ONECUT2 (one cut homeobox 2)
- NUP42 (nucleoporin 42)
- ZNF329 (zinc finger protein 329)
- ACSF2 (acyl-CoA synthetase family member 2)

Gene list: meticrane-5984
